lncRNA67 experiment 249
Homo sapiens, LncRNA2Target, expression changes after lncRNA knockdown or overexpression

Genes that go up (2):
TRMT61B, ZNF10

Genes that go down (3):
- NIHCOLE (ncRNA involved in NHEJ oncogenic ligation efficiency)
- SNTG2 (syntrophin gamma 2)
- IGFL1P1 (IGF like family member 1 pseudogene 1)
